Organism: Homo sapiens
Source: Harmonizome dataset LINCS L1000 CMAP Signatures of Differentially Expressed Genes for Small Molecules
Set type: small molecule perturbation
Association: gene-small molecule associations by differential expression of gene following small molecule perturbation
Measurement: gene expression by L1000 assay

Increased expression (62):
- 1060P11.3
- ARHGEF2 (Rho/Rac guanine nucleotide exchange factor 2)
- ASNS (asparagine synthetase (glutamine-hydrolyzing))
- ASS1 (argininosuccinate synthase 1)
- ATF3 (activating transcription factor 3)
- BHLHE41 (basic helix-loop-helix family member e41)
- BIRC3 (baculoviral IAP repeat containing 3)
- BTG2 (BTG anti-proliferation factor 2)
- CCL2 (C-C motif chemokine ligand 2)
- CCN1 (cellular communication network factor 1)
- CHI3L1 (chitinase 3 like 1)
- CLIP3 (CAP-Gly domain containing linker protein 3)
- COL1A1 (collagen type I alpha 1 chain)
- CXCL8 (C-X-C motif chemokine ligand 8)
- DDIT3 (DNA damage inducible transcript 3)
- DUSP5 (dual specificity phosphatase 5)
- EGR1 (early growth response 1)
- EGR2 (early growth response 2)
- EGR3 (early growth response 3)
- GADD45A (growth arrest and DNA damage inducible alpha)
- GADD45B (growth arrest and DNA damage inducible beta)
- GAGE3
- GEM (GTP binding protein overexpressed in skeletal muscle)
- H1-2 (H1.2 linker histone, cluster member)
- H2AC6 (H2A clustered histone 6)
- H2BC12 (H2B clustered histone 12)
- H2BC12L (H2B clustered histone 12 like)
- H2BC4 (H2B clustered histone 4)
- H2BC5 (H2B clustered histone 5)
- H2BC8 (H2B clustered histone 8)
- HMOX1 (heme oxygenase 1)
- HSPA6 (heat shock protein family A (Hsp70) member 6)
- ICAM1 (intercellular adhesion molecule 1)
- IER2 (immediate early response 2)
- IGL (immunoglobulin lambda locus)
- IRF1 (interferon regulatory factor 1)
- JUNB (JunB proto-oncogene, AP-1 transcription factor subunit)
- LAMB3 (laminin subunit beta 3)
- MAFF (MAF bZIP transcription factor F)
- MAGEA3 (MAGE family member A3)
- MAGEA6 (MAGE family member A6)
- MXI1 (MAX interactor 1, dimerization protein)
- NFKBIA (NFKB inhibitor alpha)
- NIBAN1 (niban apoptosis regulator 1)
- NR4A1 (nuclear receptor subfamily 4 group A member 1)
- NR4A2 (nuclear receptor subfamily 4 group A member 2)
- NUPR1 (nuclear protein 1, transcriptional regulator)
- PIK3CA (phosphatidylinositol-4,5-bisphosphate 3-kinase catalytic subunit alpha)
- PPP1R15A (protein phosphatase 1 regulatory subunit 15A)
- PTN (pleiotrophin)
- PTX3 (pentraxin 3)
- RELB (RELB proto-oncogene, NF-kB subunit)
- RGS16 (regulator of G protein signaling 16)
- SFRP4 (secreted frizzled related protein 4)
- SOD2 (superoxide dismutase 2)
- SQSTM1 (sequestosome 1)
- TMEM158 (transmembrane protein 158)
- TNFAIP2 (TNF alpha induced protein 2)
- TNFAIP3 (TNF alpha induced protein 3)
- UCP2 (uncoupling protein 2)
- VCAM1 (vascular cell adhesion molecule 1)
- ZFP36 (ZFP36 zinc finger CCCH-type)

Decreased expression (16):
BEX3 CCNA2 CCND1 CD24 CHN2 COL4A1 CRIM1 CTSH CXADR DEFB1 MLPH QDPR REG3A TGFBI TUBA4A VCAN

Gene list: BRD-K88329126_-666_A375_6.0_h_10.0_um
